Organism: Homo sapiens
Source: Enrichr library LINCS L1000 Chem Pert
Set type: genes differentially expressed after treatment with a drug or compound
Resource: https://clue.io/

Up-regulated or higher (108):
NUPR1 S100A11 FADS1 CD52 IL1B TCFL5 CEMIP LY96 CTSA SPP1 FAS HMGCR EFNA1 ANKRD10 GDF15 TP53 OSR2 CD55 HMGCS1 COLEC12 PTGDS CD47 MVP TFPI HMOX1
TMEM135 KRT81 ZNF395 ALDOC SQLE GNPDA1 FDPS CES2 SDCBP PDZK1IP1 CEBPB LXN VEGFA SNAI2 SLC16A6 RPS27L CPQ CTSK ABHD4 CEACAM7 PDCD4 POLD4 CDKN1A CASP10 TRD
INSIG1 GLS CCL20 SCD ECM1 BEX4 NDRG1 IDI1 GADD45A S100A10 GSE1 FHL2 AHNAK2 TPP1 ADM RNMT MAGEA3 NR4A3 FDFT1 LPIN1 HOXA5 ALDOB SLC7A7 RHOV GCNT3
ERG28 MAF NARS1 GRB7 CAPN3 ORAI3 PEG3 BHLHE41 FABP1 QPRT LRRN3 GREM1 MDK STC1 NPIPB3 SQSTM1 SC5D ABLIM1 GRN SERINC5 TP53I3 CRABP2 ENO2 LDLR DAB2
GPNMB NEU1 SLC67A1 GSTT1 SULF1 MSMO1 RSRP1 CYP51A1

Down-regulated or lower (97):
- CEP55 (centrosomal protein 55)
- NRGN (neurogranin)
- APOBEC3B (apolipoprotein B mRNA editing enzyme catalytic subunit 3B)
- CDC25A (cell division cycle 25A)
- MNDA (myeloid cell nuclear differentiation antigen)
- NCAPG2 (non-SMC condensin II complex subunit G2)
- TNFSF10 (TNF superfamily member 10)
- TOP2A (DNA topoisomerase II alpha)
- S100A8 (S100 calcium binding protein A8)
- CDC6 (cell division cycle 6)
- CENPA (centromere protein A)
- KRT5 (keratin 5)
- SUV39H1 (SUV39H1 histone lysine methyltransferase)
- TPX2 (TPX2 microtubule nucleation factor)
- HBB (hemoglobin subunit beta)
- KIF11 (kinesin family member 11)
- DTL (denticleless E3 ubiquitin protein ligase adapter)
- FBXO5 (F-box protein 5)
- CSTA (cystatin A)
- TACSTD2 (tumor associated calcium signal transducer 2)
- AURKA (aurora kinase A)
- ARPP19 (cAMP regulated phosphoprotein 19)
- IGHD (immunoglobulin heavy constant delta)
- TMPO (thymopoietin)
- SMC4 (structural maintenance of chromosomes 4)
- GATA3 (GATA binding protein 3)
- MCM7 (minichromosome maintenance complex component 7)
- KIF18B (kinesin family member 18B)
- MKI67 (marker of proliferation Ki-67)
- NEIL3 (nei like DNA glycosylase 3)
- MCM10 (minichromosome maintenance 10 replication initiation factor)
- CDCA8 (cell division cycle associated 8)
- GNAL (G protein subunit alpha L)
- SPARCL1 (SPARC like 1)
- NSD2 (nuclear receptor binding SET domain protein 2)
- YKT6 (YKT6 vesicular SNARE protein)
- PLS3 (plastin 3)
- MCM2 (minichromosome maintenance complex component 2)
- ASPM (assembly factor for spindle microtubules)
- CXCL13 (C-X-C motif chemokine ligand 13)
- RGS5 (regulator of G protein signaling 5)
- PIK3C2B (phosphatidylinositol-4-phosphate 3-kinase catalytic subunit type 2 beta)
- TNFAIP6 (TNF alpha induced protein 6)
- AZGP1 (alpha-2-glycoprotein 1, zinc-binding)
- BIRC5 (baculoviral IAP repeat containing 5)
- ENPP2 (ectonucleotide pyrophosphatase/phosphodiesterase 2)
- PXDN (peroxidasin)
- SEPHS1 (selenophosphate synthetase 1)
- LMNB1 (lamin B1)
- KRT17 (keratin 17)
- HEY1 (hes related family bHLH transcription factor with YRPW motif 1)
- KCNS3 (potassium voltage-gated channel modifier subfamily S member 3)
- CDC42 (cell division cycle 42)
- AMFR (autocrine motility factor receptor)
- LAMP5 (lysosome associated membrane protein 5)
- CCNA2 (cyclin A2)
- KIF4A (kinesin family member 4A)
- NPY1R (neuropeptide Y receptor Y1)
- TCF4 (transcription factor 4)
- RCC1 (regulator of chromosome condensation 1)
- MYBL2 (MYB proto-oncogene like 2)
- KIF14 (kinesin family member 14)
- FEN1 (flap structure-specific endonuclease 1)
- RGS1 (regulator of G protein signaling 1)
- SPARC (secreted protein acidic and cysteine rich)
- POLA1 (DNA polymerase alpha 1, catalytic subunit)
- BUB1 (BUB1 mitotic checkpoint serine/threonine kinase)
- DUT (deoxyuridine triphosphatase)
- GINS1 (GINS complex subunit 1)
- GUCY1A1 (guanylate cyclase 1 soluble subunit alpha 1)
- CDC7 (cell division cycle 7)
- CA2 (carbonic anhydrase 2)
- LPL (lipoprotein lipase)
- GJA1 (gap junction protein alpha 1)
- FANCG (FA complementation group G)
- RRM2 (ribonucleotide reductase regulatory subunit M2)
- P4HB (prolyl 4-hydroxylase subunit beta)
- GINS2 (GINS complex subunit 2)
- FOXM1 (forkhead box M1)
- AUTS2 (activator of transcription and developmental regulator AUTS2)
- RFC2 (replication factor C subunit 2)
- GTSE1 (G2 and S-phase expressed 1)
- EIF2S3 (eukaryotic translation initiation factor 2 subunit gamma)
- RAD23B (RAD23 nucleotide excision repair protein B)
- IDO1 (indoleamine 2,3-dioxygenase 1)
- LBR (lamin B receptor)
- CLU (clusterin)
- ASF1B (anti-silencing function 1B histone chaperone)
- COL3A1 (collagen type III alpha 1 chain)
- GUCY1B1 (guanylate cyclase 1 soluble subunit beta 1)
- ASPN (asporin)
- GAL (galanin and GMAP prepropeptide)
- KIF20A (kinesin family member 20A)
- LTF (lactotransferrin)
- DNAJA3 (DnaJ heat shock protein family (Hsp40) member A3)
- PRKAR2B (protein kinase cAMP-dependent type II regulatory subunit beta)
- DMD (dystrophin)

Gene list: LJP006 A375 24H-WZ-4-145-1.11
